Organism: Homo sapiens
Source: Harmonizome dataset LINCS L1000 CMAP Signatures of Differentially Expressed Genes for Small Molecules
Set type: small molecule perturbation
Association: gene-small molecule associations by differential expression of gene following small molecule perturbation
Measurement: gene expression by L1000 assay

Increased expression (38):
PIH1D1, THBS2, SLC39A8, FABP7, LGALS1, ASRGL1, MT1X, IER3, ATP6V1D, CAMK2N1, EDN3, RPL37A, CDH1, CXCL8, IL32, VDAC1, MXRA7, GREM1, VAT1, RPL38, KIF5C, GNAS, SERPINB2, CADM1, PNMA2,
MARCKSL1, RAB15, KIF1A, RBP1, PCSK1N, 1060P11.3, SCG5, SFRP4, SAT1, MGP, NRCAM, RPS11, KRT19

Decreased expression (27):
- ACP5 (acid phosphatase 5, tartrate resistant)
- ADI1 (acireductone dioxygenase 1)
- ADO (2-aminoethanethiol dioxygenase)
- AGTR1 (angiotensin II receptor type 1)
- ALDH1A2 (aldehyde dehydrogenase 1 family member A2)
- BPHL (biphenyl hydrolase like)
- CCR7 (C-C motif chemokine receptor 7)
- CD36 (CD36 molecule (CD36 blood group))
- CHMP5 (charged multivesicular body protein 5)
- COL4A3 (collagen type IV alpha 3 chain)
- COL4A6 (collagen type IV alpha 6 chain)
- CXCL13 (C-X-C motif chemokine ligand 13)
- DENND2D (DENN domain containing 2D)
- DIPK1A (divergent protein kinase domain 1A)
- FAM30A (family with sequence similarity 30 member A)
- FCGR2B (Fc gamma receptor IIb)
- H2BC12 (H2B clustered histone 12)
- HLA-DQA1 (major histocompatibility complex, class II, DQ alpha 1)
- KCTD12 (potassium channel tetramerization domain containing 12)
- LTF (lactotransferrin)
- MSMB (microseminoprotein beta)
- PALLD (palladin, cytoskeletal associated protein)
- SHB (SH2 domain containing adaptor protein B)
- TFF1 (trefoil factor 1)
- TGFBI (transforming growth factor beta induced)
- TTN (titin)
- VCP (valosin containing protein)

Gene list: BRD-K16485616_mocetinostat_HT29_24_h_0.04_um
